Cell-essential genes in GI-1
Homo sapiens, BioGRID ORCS

To identify gene hits at an FDR < 0.05, ORCS estimated FDRs for the CERES Avana dataset using customized gold-standard positive and negative sets of genes. The custom positive set included genes essential in at least 90% of cell lines in both the CERES Avana dataset (PMID:29083409) and the 10 lines included in Bertomeu et al. (PMID:29038160). The custom negative set included genes essential in zero cell lines from one of the two datasets and in <=10% of the other dataset.

Cells: GI-1 (Gliosarcoma)
Setup: Timecourse, 21 Days
Phenotype: cell proliferation
Library: Avana (CRISPRn, knockout, Cas9)
Format: Pool, negative selection
Genes scored: 17670
Analysis: CERES
Hit criterion: Score.2 (FDR) < 0.05
Study: Meyers RM (2017), PMID 29083409

Hits (1701):
PSMA6 SNRPD1 PSMA1 DYNLRB1 GINS2 MASTL PSMB5 NCBP2 PSMD14 WEE1 PRPF19 YARS1 NARS1 SNRNP200 SMU1 POLR1C CHEK1 PHF5A RAN EIF2S1 UTP4 PSMD7 POLR3B SNRPF UTP15
RFC3 CCT3 RPL23 BUB3 XPO1 NEDD1 TRMT112 SS18L2 POLR3H ETF1 HNRNPK AIRIM NOP2 POLR2L PSMA2 LUC7L3 PSMB3 LSM2 KPNB1 PSMA5 LRR1 NEDD8 TBC1D3C ACTL6A PPWD1
PSMA3 PSMA4 VCP NUDT21 RPL3 SARS1 RPL37 SNRPB RPLP2 EEF2 INTS11 MAD2L2 SF3A1 RPS13 DBR1 KIF11 RCC1 RRM2 CDC123 RSL24D1 POLR2I RPS29 HSPA9 WBP11 WDR43
POLR3A RPL18 CDK7 TUBB TRNT1 WDR82 ATP6V1B2 PPP2R1A COPB1 SRP54 ORC6 RPS17 MCM5 CIAO1 PUF60 PRC1 BUB1B SF3A2 DCLRE1B MAK16 DNAJC17 ANKLE2 DPAGT1 GTF2A2 ELP6
TONSL POLR2E POLD3 SAE1 EIF4A1 ANAPC11 ATP2A2 ATP6V0C CLNS1A PRPF31 RUVBL2 SEC13 PAFAH1B1 DHX37 RPL5 TARDBP PDRG1 RRP12 SNU13 RPS6 EIF3CL CCT4 RFC2 TXN XAB2
RBM14 MYC RPL12 AURKB U2AF2 CENPN CDIPT FARSB UBL5 WDR18 UBTF LYRM4 DDB1 NOP10 KIF18A SNAPC1 WDR55 SRSF2 TXNL4A COPB2 POLR2B LTO1 TIMELESS RPL19 U2AF1
KARS1 HARS1 RBM22 PRPF8 NMD3 RPL14 ERH WDR5 NAA50 CDC27 SF1 RFC5 NIFK SNRPD2 DONSON RPS16 SPC24 CDC16 SNAPC5 RPS20 MCM6 RPL24 PES1 CHAF1B RPP21
ECT2 DDX55 DDX49 BIRC5 RPL10A EIF3D RPS3 RABGGTB ABCE1 RPS15A MFAP1 CARS1 POLE RACGAP1 CWC22 EIF3I CDC45 FNTB SPOUT1 RPS11 CTCF SNW1 NDC1 TBCB PELP1
CCT2 AARS1 NUP35 PSMD6 NCBP1 CHCHD4 DDX54 RPL18A CDK1 ZPR1 POLR3K RNGTT NELFB PSMD13 ISCU PCNA SF3B4 TSR1 PSMC3 POLR1A RPS9 SOD1 TBC1D3H PPP4C DTL
ESPL1 CDT1 SSU72 TOMM22 RPL17 DDX10 PHB1 THOC7 TIMM10 ZMAT2 PWP2 CKAP5 DCTN5 VPS25 ALG11 FAU PSMD4 PFDN2 ARIH1 CHMP3 CENPK ARL2 MIS18A NUTF2 PRPF38A
MTREX GAPDH TCP1 RPL4 UBE2M CSE1L LSM8 GINS4 HAUS4 POLE2 PABPC1 RPA1 RPL8 RUVBL1 WDR77 PKMYT1 PRMT1 POLR1B TINF2 INTS6 EIF3A CDC23 FBL PSMD3 RBM19
H3C15 FCF1 THAP1 PCBP2 SBDS PPP1R8 TARS1 GPN2 CNOT3 RNPC3 TOP2A PCBP1 RRM1 GGPS1 TXNRD1 RSL1D1 IMP4 GTF2B EIF5 PLK1 ELL FOXD4 ELP5 RPL7 SRBD1
POP5 HAUS1 CHMP2A CCT8 LSM7 NUP93 RPL27 EIF3G MTBP MCM2 TAF1C MRTO4 TOE1 TRRAP LSM6 MED8 COPS3 CDC5L NOP58 PSMG4 CTR9 MED17 RACK1 RPTOR DHDDS
SMC2 MMS22L PRELID1 YJU2 NOC4L TUBG1 RAD51 NUF2 ACTR6 OSGEP ATP6V0B SF3B3 RPL11 RPS24 SEC61A1 MED30 SRP14 ECD CRCP USPL1 COPA NHLRC2 BUD31 WDHD1 EIF1AD
PDCD2 LTV1 SART3 CDC6 MED11 SYMPK RPLP0 COPS4 CPSF4 NUP43 GINS1 SNRNP35 EIF4A3 ELOB BRD4 CLTC VARS1 SSRP1 ANAPC13 CDK9 SGO1 CPSF1 RPL31 NCAPD3 NOL10
ALDOA TMA16 CIAO3 CDC20 PRPF6 MIS12 POLR2A BANF1 BUD23 POLR2G AAAS RBBP6 DYNC1H1 FEN1 PSMB7 POLR2J DDX56 AK6 SNRPE CHMP6 XRCC6 RPS27A DHX8 ELP1 SNRNP70
RPL9 CDCA8 INTS9 PSMB2 TBL3 ALG1 TRAPPC1 NCAPG RNASEH2A EIF5A SNRPA1 WDR75 UBA2 SUPT16H RAD17 HNRNPH1 POLD1 DPH3 WDR12 WDR74 HAUS5 CHAF1A CENPW NOL6 HNRNPC
NCAPH2 RANGAP1 DHX15 ELP3 GPN1 UBE2I USP5 SPRTN EXOSC4 COPG1 RAD9A ISY1 SON PRIM1 PGS1 UBA3 TRAPPC3 SRSF3 TUT1 GSPT1 HINFP SF3A3 INTS3 CLP1 NSF
CHD4 NIP7 RPA2 NUCLEOLIN KANSL3 RPS8 TUBGCP2 CDC42 TEN1 RPS19 IMP3 RPP40 ANAPC4 TBCD CCNK NACA RTCB SNRNP25 METTL16 ILF3 EIF3M IPO11 CHERP METTL14 CDC73
HSPA5 ANAPC2 DDX47 MCM4 RABGGTA GTPBP4 RPL35 SNRPD3 VRK1 ALG2 NUP85 NUP98 AQP7 RBBP5 LSM3 NOB1 ACTR8 TOP3A OIP5 CAPZB PPA1 CHTF8 MARS1 LSM4 NUP133
GTF3C6 PAF1 UBE2N SNRNP27 ATR RPL38 MMS19 RPL7A PPAN RPS28 SNRPG FDXR MNAT1 LONP1 ARCN1 CIAPIN1 TTC27 EIF2B3 NOL9 CRNKL1 CENATAC INCENP PMPCA NOP56 POLR3F
EXOSC5 SNAPC2 TRAPPC4 HEATR1 CFAP298 DHX33 KAT8 USP36 RPS23 URM1 DOHH PPP1CA RPN1 ZCRB1 ZMAT5 RPL32 EWSR1 MAD2L1 CSNK2B RPS25 SNRPC PSMA7 CHMP4B ZBTB35 PKM
RTF2 HSPE1 TPX2 RBM25 SCAP SHQ1 GTF2E1 KIF23 BRF2 HAUS6 POLR2D RBM17 ATP5F1D NOP9 RPF2 ATP6V1F SRSF7 RPAP1 MTOR KRABD5 RPAIN PTPA PHB2 RNPS1 TAF6
RPP14 ZNHIT3 DUT PSMB4 ILF2 RPS18 GNB1L RPL37A NAE1 NSA2 COPZ1 TTK EIF2B1 DHPS IARS1 NFS1 EIF2B2 GUK1 TUBGCP3 NPLOC4 SBNO1 RAE1 RBM8A GRWD1 NOC3L
HSPD1 RPL27A RAD21 GRB2 DNAAF10 HDAC3 CIAO2B GPN3 SRRM1 RRS1 EXOSC8 PLRG1 RPL13 CSTF1 RIOK2 ZNHIT6 PRPF38B HAUS3 TAMM41 PPRC1 LSM5 PPP6C DDX41 NDC80 SMARCB1
CNIH4 PWP1 RPS15 RPL36 TANGO6 DYNC1I2 SF3B2 MED22 XRN2 NUS1 CTNNBL1 TOMM40 HNRNPM EXOSC2 PI4KA WDR1 PPP1R7 AFG2B PSMD11 HNRNPL UQCRH MED7 DSN1 TSEN54 SUPT5H
POLA2 PPP1R10 CTDP1 CPSF2 SF3B5 CCNA2 EAF1 TUBGCP4 NAT10 TRIAP1 NRDE2 SLU7 BANP YEATS2 ALG1L1P EEF1A1 SNAPC3 CDC37 ATP6V1A ACTR10 PDCD11 RPS14 SEH1L FAM25G PSMC4
PAK1IP1 INTS14 SUPT6H NUP205 MED26 EIF3F FARSA RPL26 YEATS4 WARS1 EMC3 IPO7 RNMT RRN3 EPRS1 NOP14 ACTR2 ICE2 URI1 TOPBP1 POLR2C DNAJC8 EIF3B ATL2 CDAN1
NELFCD SKP2 GEMIN6 ACTR1A MDN1 MED6 ARMC7 METTL3 TSEN2 RPA3 RCL1 GTF2H4 TRAPPC11 SDE2 MED4 CDCA5 PABPN1 ACSL3 LSM11 ZBTB11 PYROXD1 CDC7 RPP25L PRMT5 PCF11
SKIC8 MLST8 NAA15 INTS1 ZNHIT2 H2BC11 URB1 GRPEL1 DET1 POLR2H ANKRD20A2P OR7A17 TIMM44 KTI12 QARS1 NUBP1 TELO2 NDOR1 TAF10 NSMCE1 POLR2F HJURP ARMC5 POLR2K NR2C2AP
UBA52 ST20-MTHFS SPC25 LCE1C KRR1 TTC4 GTF3C4 BYSL PAM16 CTDNEP1 ELP2 MBTPS1 DDX20 COPS6 SRSF11 IK HSCB DNAJA3 PSMB6 HIRA RPRD1B UTP3 PIK3C3 NAPA RPS12
NHP2 UTP20 PPP1R2 SMNDC1 RARS1 ANAPC1 HNRNPU VHL BRF1 KDM2A ERCC2 CMTR1 YJU2B RPL23A PMPCB PSMC5 IARS2 PPIL4 CPSF3 NUBP2 PPP1R12A TIMM9 GEMIN5 DDX6 NAPG
EMC1 RBMXL1 RRP1 USP39 DCTN2 DARS1 DDX11 C19orf25 SLC35B1 WTAP STX5 EXOSC6 HYOU1 CINP EIF4G1 SRSF10 COPS5 BMS1 SMC4 NOTCH2NLA YKT6 MPHOSPH10 TIPIN ZNF492 DCTN6
DDX18 TRAPPC8 ZNF830 ADAT3 XRN1 CCT5 MIS18BP1 TRAPPC5 RPLP1 TFIP11 GTF3C5 RBM39 UPF1 ANAPC15 MCM7 SF3B1 PSMC2 PRPF4 NLE1 INTS5 SACM1L MRPS21 RNASEH2C SAP18 DDI2
DMAP1 RFT1 PRPF40A GTF2H1 DDX5 SARS2 WDR33 RMI1 RMP64 VPS28 BRIX1 TTI1 CEPT1 CTU2 EEF1G NAA20 RBBP4 SRSF1 ORC5 SMC6 E2F3 ATF4 JAZF1 TPRKB POTEG
RPL15 SYF2 DDX23 EFTUD2 HSPE1-MOB4 GTF2E2 PRDM10 KATNB1 NUP160 EP400 TSPYL5 VPS18 SFPQ DDA1 ZNF559 TMEM258 DDX42 NFE2L1 MOCS3 FERMT2 TUBA1B ZNF526 TAF5 SLC39A7 EBNA1BP2
XRCC5 CSNK1A1 ADAT2 GALP NCAPH EIF4E PSMD1 VMA22 CTC1 NXT1 PMF1 TXNL4B WDR3 PFDN6 ZNF207 TICRR VEZT SLC7A6OS PDE4DIP RPAP2 TNPO3 H2AX ROMO1 CCNB1 INO80
DDX51 NUP214 TACC3 GPS1 POLR1H PHAX DPH6 RAD51D POLR1E GJA3 ALG14 IPO13 CCNH THG1L SMG1 CDK11A HEMK2 THOC5 SSB UBAP1 GTF3A DDX21 RNF168 DNLZ SURF6
INTS7 SPDL1 SMC3 GEMIN4 SAP30BP DOLK CCDC86 HYPK XPO5 NRF1 HAUS8 SNRPA LETM1 MAGOH SENP6 KDM8 NOC2L RPS7 PNKP NGLY1 CHTF18 ARID3A TBCA CNN2 RPP30
NOP16 DDX24 SCD PSMD2 SRF TPT1 CENPA TAF7 EIF4B RPS2 POLR3C SUGP1 ATP6V1G1 PSMC6 BOP1 SNAPC4 WDR70 MED25 FIS1 PPP2CA CENPH ACTB TUBGCP5 CHORDC1 INS
UFD1 YARS2 PTPN11 DSCC1 SERBP1 GTF3C3 CCAR1 MED18 IPO9 DDOST CEP43 UFM1 NBPF3 SETD1A FBXO42 MRPL21 PGAM1 EP300 ETFB SYS1 BRCA1 SAMM50 SART1 GARS1 RPL28
THOC1 RPL41 GGTLC2 TOMM20 MRPS12 PSMD12 RBM28 CHGA E4F1 PPARGC1B TMED7 STX18 GRAMD1A PPIE AHCTF1 SLC35B2 GNL3 AURKA KLC2 ENO1 RFC4 MARS2 NBAS CUL2 MCL1
GOSR2 ESF1 AFG3L2 BNIP1 ERCC3 C9orf78 YBX1 POP4 UTP6 UBE2L3 RGPD6 MCMBP PLK4 CCNL1 NELFA RPS21 RPAP3 KRI1 PSTK GTF2H2C LSM10 TPI1 TAF8 PREB UTP11
RIOK1 RPS3A SNUPN SRP72 ATP6V1E1 H3C13 OR4F4 INTS15 MRPL34 HMGN2 CSTF3 SPCS3 ENSA SNRNP40 SRFBP1 DAD1 LARS1 CENPC RBM48 CNOT1 GBF1 ZW10 TERF2 SKA3 SRP68
TTF2 EIF3E SKP1 HAUS2 GOLGA6D HOXD13 ANAPC10 CACTIN GFER RTEL1 SEPTIN2 NUDC TSG101 EPN3 SPCS2 GNL2 SAFB FIP1L1 RNASEH2B DENR EMC7 POLR1F ANAPC5 PLA2G10 OR2T3
GTF2H2 NSMCE3 GTF3C2 KDSR DHX9 COP1 NAA25 CIP2A WBP1L RPP38 GABPA NXF1 CCT6A ANKRD49 VPS51 OR5K2 LSG1 DR1 LENG8 SEM1 RPL6 VARS2 RPL36AL INTS13 MRPL10
TCOF1 MCRS1 ATP6V1C1 NCAPG2 VPS13D XRCC3 SNF8 WDR25 VPS45 BRD2 PTPN23 NPAT ZNF574 HGS TFDP1 NPM1 ZNF236 CBFB PELO UTP23 KIN NUP62 HSD17B12 TBX15 SMG6
ACIN1 PSMD8 ZNF816-ZNF321P THOC3 COPS8 FAF2 RRP7A EIF6 UBA5 MYBL2 EXOSC10 SDAD1 CHMP7 PRSS50 NUMBL EXOSC9 PFN1 MCM3 DOLPP1 H2BC14 PCYT1A NCAPD2 OR1J1 EIF3J RPL34
PCID2 EIF2B4 NVL UTP18 MTPAP MCM3AP PSMC1 CCT7 METAP1 AHCYL1 ATP5F1A FOSL1 CADM4 IYD POLE3 TRMT61A AP2M1 MRE11 ESS2 SRP9 OR7A10 EIF1 DICER1 TPR AARS2
FNTA ARPC4 SRRM2 PC COG4 PDAP1 NGDN RPL17-C18orf32 ZNG1B CPSF6 TIMM22 PPP1CB CRKL TIMM29 SCFD1 EIF2B5 POLD2 DIMT1 ARF4 LRRC37A3 SOD2 TIMM13 TMCO6 PAXBP1 ZBTB17
PPP1R11 HAMP YPEL5 IFITM2 KNL1 GEMIN7 SUPV3L1 TBCC RTRAF SUPT4H1 TSEN34 CHCHD1 INTS4 VMP1 IFITM3 CCL25 FXN ATP5F1B PLEKHG3 EARS2 ZNF763 GINS3 H2AC13 GLE1 SLC25A26
CEBPZ CCDC174 ELAC2 RPS5 AP2S1 UPF2 SMN2 ORC3 MEPCE CNOT11 NRBP1 LENG1 COPS2 H3-3A GTF2F1 OR8D1 CEP131 GTF2A1 PYM1 ZNF253 ZC3H8 NOPCHAP1 LARS2 ZC3H10 SNRNP48
SEPSECS PSMG2 HSPA14 EDC4 WDR7 CYP2A13 NKAPD1 MRPL16 METAP2 DCTN3 MRPL45 STN1 DIS3 FAM32A TUBGCP6 ZFR2 SCAF4 ELOF1 NPHS1 DPH1 CHMP5 SF3B6 MRPL33 PRPF3 DPH5
ZC3H18 DDX1 PNN SFSWAP MED1 RNF8 ORC1 YY1 MED27 ALYREF RAD51C TOP1 ZNF692 RRP15 FAM86B1 YTHDC1 RARS2 MED9 NUP155 SMPD4 OTOP1 OR7D4 BTF3 TUBA1A MED21
729574 TUBA1C EFL1 MRPL4 PDCD6IP PPP4R2 PPIL2 HEATR3 BCAS2 CWC25 XYLT2 TSLIG1 GABPB1 NOP53 POT1 GFM1 SRSF6 PTGES3 CENPS OR51E1 RPS19BP1 ARFRP1 REV1 APC ZNF407
MRPL38 TAF2 TEX2 RPF1 TFB2M ZNF511 OR4S1 MRPS27 GTF3C1 PPAN-P2RY11 FNBP4 POLRMT EXOSC3 RPS27 SNIP1 NBEAL1 PPIL1 POP1 ZFP69B TRAIP STRIP1 RANBP2 RBBP8 CACNB3 WDR83
JUN CHMP1A LCE3C ATP5ME EXOSC7 KANSL1 EXOSC1 ZNF254 SLC22A25 PRAMEF6 CWC27 ZCCHC9 SET NUP107 INTS8 LMNB1 SARNP KIF20A NOL12 FMO1 RTTN THAP11 BUB1 PDPK1 TLN1
C19orf53 TNFRSF8 SRCAP SUMO2 ATP1A1 POLR3E ATP5F1E LINC03124 CDK12 KAT5 PPP2R3C INTS12 GOLGA8K INTS10 NFRKB FMC1-LUC7L2 NPIPA1 SLC35G6 GOLT1B CBLL1 ZNF577 SLC25A25 MRPL39 ISG20L2 VIRMA
CKS1B U2SURP PSTPIP1 ZFP90 TICAM2 CTU1 NOL11 SAFB2 PRAMEF17 XRCC2 AGAP5 CPOX AFG2A GTF2H3 DPY30 VMA12 ACTR1B PTPMT1 UBC SAMD4B MRGPRE PPP1R15B GOLGA8R SEC61G SMC5
POLR1G NAA35 MRPL12 THRAP3 POLG INTS2 MED16 MAD2L1BP WAC SLC25A28 RUMY2 MYBBP1A STAT5A TMED8 UBR4 DDX19B LSP1 NDUFAB1 KHSRP DSCR4 TARS2 OR4E2 THAP12 RBAK-RBAKDN C3orf38
MAEA CEP192 USP8 DNAJC9 MRPS11 BARD1 DNM1L TAF1D PNPT1 RTF1 TAF1A AATF H2BC13 CDC40 GPATCH8 TP53RK DNTTIP2 DHX38 EXOC5 H2AC18 SETD2 PPP1R14B SDHAF2 EEF2KMT KMT2D
MRPS23 CENPT MS4A6A MRGBP VPS35 GPR137 PSMB1 CDK2 USE1 SYT1 NFYC GOLGA6L10 RUNX2 FOXD4L6 ZBTB7A SPRR2F CCDC159 MTF1 TSFM TBP NFYB IGSF3 TADA2A GOLGA6A TERF1
NUP88 TUBB8 RBM42 MRPL43 NUP50 HS6ST3 CCDC59 PDCD5 NSUN4 STRN REV3L MEX3A GLMN LIN9 RAC1 TBCE ARID2 ADM CD244 NUP54 PALB2 ATRIP ACHE BAP1 MRPL27
STARD7 ATP5MF POGZ THOC6 CDIN1 METTL1 PPIA KRTAP4-2 NBPF15 KANSL2 FGF10 KRTAP5-7 DDX59 TSLIG3B POU5F1B SASS6 WDR26 PTPRU POLE4 TRIR MRPL20 ZNF480 SMAGP PCDH1 SSBP3
MED19 H2AC12 TRMT5 USF2 WDR4 TTC1 RANBP1 DNAJB6 MRPL49 SUPT3H WDR46 WDR24 LINC02875 MRPS9 NPEPPS RPSA SEC61B VPS41 COX5A ANLN GAK ZNF442 BCLAF1 CENPL FBLIM1
KRTAP10-9 LARP4 ZNF317 TUBA3D CWF19L2 CEP55 DCTN1 LTB4R2 POLR3D PTCD3 USP10 TRPV3 CCDC106 PPP6R3 ZNF202 ITGB7 PLEKHN1 MRPS35 BCL9 UNC50 MRPL2 TUB COG3 CYS1 ZNF284
OR11H1 WDR83OS FDPS ZNF335 DNAJC11 SYT2 GABPB2 INO80B RPL35A PHF23 LSM14A BRCA2 HSF1 BRD8 DGCR8 FRG2 CREBBP PSMD9 PTK2 ZZZ3 H2BC4 SGSM2 OR1D2 PARN DDN
SIGLEC14 TPM2 MYO1H LCE1B STIP1 OR7G1 H2BC3 PPL RNF123 GGNBP2 GSDMA MED10 SLC39A5 CNEP1R1 GARIN5A CRIPTO OR1J4 STRAP MRPS14 ACTR3 PSME1 FTMT HSD11B1L DAP3 NSL1
NOL7
